CPC013 PC3 6H-s1452-10.0
Homo sapiens, Enrichr library LINCS L1000 Chem Pert

Set type: genes differentially expressed after treatment with a drug or compound
Resource: https://clue.io/

Up-regulated or higher (36):
- A4GALT (alpha 1,4-galactosyltransferase (P1PK blood group))
- ABI2 (abl interactor 2)
- ADH5 (alcohol dehydrogenase 5 (class III), chi polypeptide)
- APOE (apolipoprotein E)
- AQP1 (aquaporin 1 (Colton blood group))
- ARHGAP19 (Rho GTPase activating protein 19)
- ARHGAP22 (Rho GTPase activating protein 22)
- ARID4B (AT-rich interaction domain 4B)
- ATN1 (atrophin 1)
- ATP2A3 (ATPase sarcoplasmic/endoplasmic reticulum Ca2+ transporting 3)
- ATXN10 (ataxin 10)
- ATXN2L (ataxin 2 like)
- C5 (complement C5)
- CDH3 (cadherin 3)
- CDHR1 (cadherin related family member 1)
- CEP76 (centrosomal protein 76)
- CLEC16A (C-type lectin domain containing 16A)
- COL1A1 (collagen type I alpha 1 chain)
- CRB1 (crumbs cell polarity complex component 1)
- CRTC3 (CREB regulated transcription coactivator 3)
- DEXI (Dexi homolog)
- EHD1 (EH domain containing 1)
- ERAP1 (endoplasmic reticulum aminopeptidase 1)
- ERLIN1 (ER lipid raft associated 1)
- GYS1 (glycogen synthase 1)
- IL17RC (interleukin 17 receptor C)
- L1CAM (L1 cell adhesion molecule)
- NOS3 (nitric oxide synthase 3)
- NOTCH1 (notch receptor 1)
- PHKB (phosphorylase kinase regulatory subunit beta)
- PTK2B (protein tyrosine kinase 2 beta)
- SGF29 (SAGA complex associated factor 29)
- SLC27A3 (solute carrier family 27 member 3)
- SMC1A (structural maintenance of chromosomes 1A)
- TCF7 (transcription factor 7)
- VAV3 (vav guanine nucleotide exchange factor 3)

Down-regulated or lower (13):
- ACSBG1 (acyl-CoA synthetase bubblegum family member 1)
- AKT1 (AKT serine/threonine kinase 1)
- AP1M2 (adaptor related protein complex 1 subunit mu 2)
- B3GALT2 (beta-1,3-galactosyltransferase 2)
- BCAT1 (branched chain amino acid transaminase 1)
- BTD (biotinidase)
- C11orf71 (chromosome 11 open reading frame 71)
- CCHCR1 (coiled-coil alpha-helical rod protein 1)
- CDKN2D (cyclin dependent kinase inhibitor 2D)
- CREB3L1 (cAMP responsive element binding protein 3 like 1)
- DCP1A (decapping mRNA 1A)
- KIF18B (kinesin family member 18B)
- LPGAT1 (lysophosphatidylglycerol acyltransferase 1)
